Organism: Homo sapiens
Source: Enrichr library LINCS L1000 Chem Pert
Set type: genes differentially expressed after treatment with a drug or compound
Resource: https://clue.io/

Up-regulated or higher (23):
ADAMTS7, ASIC2, BBIP1, DTNA, DUSP6, EDEM1, FAM224A, HAVCR1, IL16, KDM5B, LDB3, NPEPL1, PRPF4, PWP1, PXMP2, REEP4, RPA1, SMC3, UBR7, WNT7A, WSB2, ZNF84, ZPBP

Down-regulated or lower (8):
- CARTPT (CART prepropeptide)
- RETREG2 (reticulophagy regulator family member 2)
- DHRS12 (dehydrogenase/reductase 12)
- AP3S2 (adaptor related protein complex 3 subunit sigma 2)
- ASMT (acetylserotonin O-methyltransferase)
- AMZ2 (archaelysin family metallopeptidase 2)
- DNTTIP2 (deoxynucleotidyltransferase terminal interacting protein 2)
- AAK1 (AP2 associated kinase 1)

Gene set: CPC010 VCAP 24H-BRD-K65742362-10.0
